# Trimidox

Organism: Homo sapiens
Source: Enrichr library LINCS L1000 Chem Pert Consensus Sigs
Set type: genes differentially expressed after treatment with a drug or compound
Resource: https://maayanlab.cloud/sigcom-lincs/#/Download

Up-regulated or higher (246):
ADA2, ADH5, AEBP1, AHNAK2, AK1, ALDH1A1, ANGPT1, ANPEP, ANXA6, APOBEC3G, AQP1, AQP3, ATP2A2, AURKA, AXL, BAD, BBOX1, BCAT2, BTG2, C2, C3, CA12, CALM3, CAMK2N1, CASP4,
CAST, CCDC86, CCN2, CCNA2, CCNF, CD19, CD52, CD59, CD9, CDC20, CDK14, CETN2, CIAO3, CKAP4, CLDN8, CLEC11A, COL4A6, COL6A3, CPA3, CPB1, CPVL, CRISP3, CRYBG1, CTSZ, DKK1,
DLST, DNAJC16, DPYD, DUSP1, DUSP9, EDNRA, EFHC1, EMX2, ESR1, ETHE1, F13A1, FABP7, FAM107A, FASTKD3, FBN2, FBXO11, FCMR, FEZ2, FGFR3, FKBP5, FMO1, FOXG1, FST, FZD2, GATA3,
GATM, GJA1, GNAS, GNG11, GNLY, GPC3, GSAP, GSTM2, HDAC9, HLA-DPB1, HLA-DQA1, HLA-DQB1, HMGB2, HMGCS2, HOPX, ID1, ID3, IFI16, IFITM2, IFITM3, IFRD2, IGF2BP3, IL27RA, IL6ST, INAVA,
IRAK1, IRF1, ITM2C, ITPRID2, JADE2, KDM5B, KIF18B, KLHL21, KRT15, KRT18, KRT19, KRT7, KRT8, LHFPL6, LMNB1, LOX, LRP2, LRRC17, MACF1, MAGEA12, MAGEA3, MAGEA6, MAN1C1, MAOB, MAP7,
MAPK13, MAVS, MCM4, MGP, MOXD1, MPV17, MRC2, MRPL15, MTCL1, MYLK, MZB1, NBPF10, NCOA2, NDP, NDRG2, NFKBIE, NHERF1, NOP56, NR2F1, NR2F6, NUAK1, NUP85, OAS1, OXA1L, P2RX5,
P3H2, PARP12, PAX5, PCNA, PCOLCE, PDE4A, PDGFC, PDGFRA, PEG10, PEX2, PFDN5, PITX1, PKIA, PLAAT4, PLBD1, PLTP, PNMA2, PODXL, POU2AF1, PPP4R1, PRDX2, PRKD3, PSMF1, PTN, PTPRCAP,
PTX3, PVALB, RAB25, RAG1, RARRES1, RCN1, RFX5, RGCC, RIN2, ROBO1, RRBP1, RRM2, RRS1, S100A2, SCAND1, SECTM1, SERPINA1, SFRP1, SGCE, SLC20A1, SLC35D1, SLC35E2B, SLC39A8, SLC47A1, SLC6A8,
SNRPB, SNRPB2, SNX5, SNX7, SP140L, SPARCL1, SPATS2L, SPRR3, SRSF1, SRSF6, STAP1, STUB1, SUV39H1, SYNE1, TACSTD2, TAGLN, TAX1BP3, TCF12, TCF4, TGFB1I1, TGFB3, TGM2, THY1, TLE4, TMT1A,
TOP1, TP53I3, TPBG, TPRKB, TRAF3IP2, TRAM1, TRHDE, TSPAN5, TYMS, UAP1, UBE2C, UBE2J1, USP21, VPS72, VSIG4, WIPF1, WTAP, YBX3, YME1L1, ZHX2, ZNF185

Down-regulated or lower (246):
ACKR3, ADI1, AHR, ALCAM, ALDH1B1, ALDH2, ALOX5AP, ANXA3, ANXA5, AOPEP, APOLD1, ATG3, ATP6V1G1, ATP8B1, BCL2A1, BIK, BIRC3, BMPR1A, CAAP1, CACYBP, CALCA, CAPN6, CAV2, CBS, CCL20,
CDIPT, CEBPB, CELSR2, CHAC1, CHMP4A, CLEC3B, CLGN, CLPX, COL4A2, COQ8A, COX6A1, CRABP1, CRK, CSRP1, CSTA, CSTB, CTBP2, CTH, CUX2, CXCL5, CXCL6, CXCL8, CYBB, CYP1A2, CYP1B1,
CYP39A1, DAAM2, DCT, DDIT3, DDIT4, DEGS1, DMXL2, DNAJB1, DNAJB4, DNM1L, DPEP1, DSP, DUSP10, DYNLT3, EAF2, EDNRB, EGLN3, EGR3, ENO2, EPHB3, EPHX1, ETS2, FAM162A, FAXDC2, FBXO21,
FIS1, FNBP1, FOXF1, FPGS, FRAT2, GABARAPL2, GATA6, GCA, GDF15, GLA, GMPR, GNE, GPC4, GPM6B, GPR137B, GPX2, GRHPR, GSN, GULP1, GYG2, HMG20B, HMOX1, HNMT, HOMER2, HS3ST3A1,
HSPA12A, HSPA1A, HSPA4L, HSPA6, HSPH1, IFI27, IFI6, ITGA7, ITGB2, JMJD6, KCTD3, KLK11, KLK6, KRT81, KYNU, LAMA3, LEFTY1, LRP4, LYZ, MAB21L2, MANSC1, MELK, MMP12, MMP9, MPDZ,
MSX1, MTUS1, MXI1, MYCN, MYO1D, MYRIP, NDRG1, NECTIN3, NEO1, NPY, NR4A1, NXT2, OLFM4, OSBPL8, P4HA1, PBLD, PCCA, PCP4, PDLIM5, PDZD8, PENK, PEX11A, PGAM1, PGK1, PID1,
PIEZO1, PILRB, PIR, PLCB4, PLEK, PLGRKT, PLOD2, PLS1, PMEL, PPM1B, PPP1R13B, PRAME, PRG2, PRKAR1A, PROM1, PRUNE2, PSAT1, PTEN, PTPRD, QPCT, R3HDM2, RAB33A, RAB6B, RAMP3, REEP1,
REG1B, REG3A, RELN, RHOB, RNASE2, RNASE3, RNASET2, RND1, RNF13, RNF38, RNF43, RPS6KA5, RRAS2, RUNDC3B, S100A8, SAT1, SC5D, SCGB2A2, SELE, SEMA4C, SEMA6A, SERINC5, SERPINB9, SESN1, SH3BGRL,
SIGMAR1, SLC12A2, SLC16A4, SLC22A1, SLC39A14, SLC75A1, SLC7A11, SLC7A5, SLCO1B3, SMCO4, SOD1, SORBS1, SORBS2, SRGN, ST3GAL6, STC2, STEAP1, STIMATE, STK17A, STK38L, STMN2, STXBP6, SYBU, TAC1, TARP,
TBC1D9B, TCF7, TFF3, TGFBI, TIMP3, TLR4, TMEM123, TMOD1, TOX3, TRIM2, TTC19, TYR, TYROBP, TYRP1, UBAP2, USP12, USP6NL, WDTC1, ZBTB10, ZMAT3, ZMYM2
